# CPD003 MCF7 6H-granisetron-10.0

Organism: Homo sapiens
Source: Enrichr library LINCS L1000 Chem Pert
Set type: genes differentially expressed after treatment with a drug or compound
Resource: https://clue.io/

Up-regulated or higher (54):
ADCY2, ADRB1, ALDOB, ALDOC, ANGPT2, AP3S2, APBB2, APOF, APPBP2, ARHGAP25, ARHGAP35, ARHGEF10, ARMCX6, ASAP3, ASMT, ATXN7L1, BBIP1, BRCA1, CA9, CACNA1I, CD28, CD4, CD7, CD80, CDK1,
CDV3, CHD7, CLEC4M, CREM, CRHR2, CYP1A2, EIF4E, FAM107A, FASTKD1, FGA, FOXO3, GNAT1, GPATCH8, HRH4, IGHM, ITFG2, ME2, NPY, PDE4DIP, PLEKHM1, PLXNB2, PRDM2, PSMA7, PTPN6, TCTA,
TXNRD1, VPS72, XBP1, ZNF253

Down-regulated or lower (85):
- ACLY (ATP citrate lyase)
- ACSL5 (acyl-CoA synthetase long chain family member 5)
- ADRA1A (adrenoceptor alpha 1A)
- ADSS2 (adenylosuccinate synthase 2)
- ANKRD12 (ankyrin repeat domain 12)
- ARHGAP35 (Rho GTPase activating protein 35)
- ARHGEF18 (Rho/Rac guanine nucleotide exchange factor 18)
- ARID4B (AT-rich interaction domain 4B)
- ASB4 (ankyrin repeat and SOCS box containing 4)
- ASCC3 (activating signal cointegrator 1 complex subunit 3)
- ATP2A3 (ATPase sarcoplasmic/endoplasmic reticulum Ca2+ transporting 3)
- ATP2B2 (ATPase plasma membrane Ca2+ transporting 2)
- BHLHE40 (basic helix-loop-helix family member e40)
- BICD2 (BICD cargo adaptor 2)
- CD81 (CD81 molecule)
- CDC23 (cell division cycle 23)
- CDT1 (chromatin licensing and DNA replication factor 1)
- CEP68 (centrosomal protein 68)
- CLU (clusterin)
- CNKSR1 (connector enhancer of kinase suppressor of Ras 1)
- COLGALT2 (collagen beta(1-O)galactosyltransferase 2)
- COPE (coat protein complex I subunit epsilon)
- COPS7B (COP9 signalosome subunit 7B)
- COPS8 (COP9 signalosome subunit 8)
- CREB1 (cAMP responsive element binding protein 1)
- CREBBP (CREB binding lysine acetyltransferase)
- CTNNA1 (catenin alpha 1)
- DDX27 (DEAD-box helicase 27)
- DDX28 (DEAD-box helicase 28)
- DPYD (dihydropyrimidine dehydrogenase)
- DSCR4 (Down syndrome critical region 4)
- DTNA (dystrobrevin alpha)
- DTX2 (deltex E3 ubiquitin ligase 2)
- EN1 (engrailed homeobox 1)
- ENSA (endosulfine alpha)
- EP300 (EP300 lysine acetyltransferase)
- ERAP1 (endoplasmic reticulum aminopeptidase 1)
- EXT2 (exostosin glycosyltransferase 2)
- FBXO9 (F-box protein 9)
- GMNN (geminin DNA replication inhibitor)
- HAVCR1 (hepatitis A virus cellular receptor 1)
- HMOX1 (heme oxygenase 1)
- HNRNPH2 (heterogeneous nuclear ribonucleoprotein H2)
- HTR5A (5-hydroxytryptamine receptor 5A)
- ICOS (inducible T cell costimulator)
- ID4 (inhibitor of DNA binding 4)
- IDH2 (isocitrate dehydrogenase (NADP(+)) 2)
- IFT81 (intraflagellar transport 81)
- INHBA (inhibin subunit beta A)
- INPP5B (inositol polyphosphate-5-phosphatase B)
- IPO9 (importin 9)
- ITFG1 (integrin alpha FG-GAP repeat containing 1)
- JPT2 (Jupiter microtubule associated homolog 2)
- KARS1 (lysyl-tRNA synthetase 1)
- KAZALD1 (Kazal type serine peptidase inhibitor domain 1)
- KCND3 (potassium voltage-gated channel subfamily D member 3)
- KRT5 (keratin 5)
- LHX1 (LIM homeobox 1)
- LIN7A (lin-7 cell polarity scaffold A)
- LMF2 (lipase maturation factor 2)
- LSM14A (LSM14A mRNA processing body assembly factor)
- LYN (LYN proto-oncogene, Src family tyrosine kinase)
- MAPKAPK5 (MAPK activated protein kinase 5)
- MELK (maternal embryonic leucine zipper kinase)
- MIA2 (MIA SH3 domain ER export factor 2)
- MINDY1 (MINDY lysine 48 deubiquitinase 1)
- MVB12B (multivesicular body subunit 12B)
- NR4A3 (nuclear receptor subfamily 4 group A member 3)
- PAK6 (p21 (RAC1) activated kinase 6)
- PLEKHH3 (pleckstrin homology, MyTH4 and FERM domain containing H3)
- PLEKHJ1 (pleckstrin homology domain containing J1)
- PRB1 (proline rich protein BstNI subfamily 1)
- PRKCI (protein kinase C iota)
- SASH3 (SAM and SH3 domain containing 3)
- SGCB (sarcoglycan beta)
- SYNRG (synergin gamma)
- TEAD3 (TEA domain transcription factor 3)
- ZNF783 (zinc finger protein 783)
- ZNF787 (zinc finger protein 787)
- ZNF79 (zinc finger protein 79)
- ZNF821 (zinc finger protein 821)
- ZNF83 (zinc finger protein 83)
- ZNHIT2 (zinc finger HIT-type containing 2)
- ZNHIT3 (zinc finger HIT-type containing 3)
- ZNHIT6 (zinc finger HIT-type containing 6)
